# CPC010 MCF7 6H-cyproheptadine hydrochloride-10.0

Organism: Homo sapiens
Source: Enrichr library LINCS L1000 Chem Pert
Set type: genes differentially expressed after treatment with a drug or compound
Resource: https://clue.io/

Up-regulated or higher (49):
RAD50, RASA1, LSM14A, NFX1, ANAPC5, CD40, C6orf62, PRR5, KAT7, PRY, BTBD7, HAVCR1, CDKN2A, LOX, BRAP, BBX, SPAG7, KHDRBS3, IMPG1, IL13RA1, ARID5B, NPM1, IFNA2, ATP6V0E2, SNHG20,
APEH, AMDHD2, TAF1A, CARMIL1, ATOSB, SORBS3, SERPINA6, SLC38A7, VIPAS39, ADCYAP1, DCUN1D4, OTOF, DR1, QTGAL, NRG1, COPZ2, CLCNKB, ELAC2, BMP15, CRB1, NFIB, CACNG5, DTNA, SH3BP5

Down-regulated or lower (39):
SKIC2, CCL5, DHX9, CPOX, DUSP3, NALF2, FEZ2, DOCK6, SATB1, CCHCR1, CLEC4A, GFI1B, GDF10, HDLBP, AVEN, CD320, GFPT1, CSTF1, ALDH9A1, IDH2, CHEK1, RAB3GAP1, EHMT1, C2CD2, AFF1,
ATP6V0C, APOC4, ARSD, CNOT4, MELK, PGGHG, PPP2R5D, CTSD, OXA1L, FAM182B, DUSP4, NOTCH1, HNRNPH2, KRIT1
